Organism: Homo sapiens
Source: Harmonizome dataset Tahoe Therapeutics Tahoe 100M Perturbation Atlas
Set type: drug perturbation
Association: gene-drug perturbation associations by differential expression of gene following drug perturbation
Measurement: gene expression by RNA-seq

Increased expression (100):
HSP90B1 HSP90AA1 SLC12A2 GAPDH EXT1 GMDS HSP90AB1 ASPH LMO7 ZSWIM6 EEF1A1 SLC38A2 TRIM2 ATP2B1 TIPARP TXNIP HSPA8 MBNL1 EPS8 MTHFD2 ERRFI1 TPM3 PDZD8 GOLGA4 GAREM1
CEMIP2 FTL CALR CLTC HSPA5 LDHA DNAJC3 LGR4 PDIA3 AFF1 MED13 VMP1 BRD2 PDIA4 PELI1 LOC102724023 RPL3 FHIP1A PPP3CA PAPOLA INTS6 PDIA6 SIK3 AREG DSTN
NCEH1 MARCHF3 UNC13B PSME4 CENPF SLCO1B3-SLCO1B7 APLP2 RNF145 NPM1 PTGES3 VEGFA TNFRSF21 ATP2A2 P4HB HIVEP2 CRIM1 PPP1R15A CLCN3 CANX TSC22D2 SOX9 ARIH1 HYOU1 CHD1 SPDYA
USP9X TGFBR3 MBNL2 TTC3 GLS2 CATSPERB SPTAN1 USP53 SON PRG2 DSG2 SEL1L LIMA1 SRRM1 TSC22D1 TMF1 NDFIP2 EIF4G2 AKAP13 PDE10A PNN RPL21 FOSB WNK1 PLS1

Decreased expression (100):
- NPSR1 (neuropeptide S receptor 1)
- PTMA (prothymosin alpha)
- CD55 (CD55 molecule (Cromer blood group))
- NALF1 (NALCN channel auxiliary factor 1)
- TPT1 (tumor protein, translationally-controlled 1)
- TMSB10 (thymosin beta 10)
- PTPRR (protein tyrosine phosphatase receptor type R)
- ATP1B1 (ATPase Na+/K+ transporting subunit beta 1)
- GCC2 (GRIP and coiled-coil domain containing 2)
- ONECUT3 (one cut homeobox 3)
- ANXA2 (annexin A2)
- FLNB (filamin B)
- TNS4 (tensin 4)
- RPS6 (ribosomal protein S6)
- S100A6 (S100 calcium binding protein A6)
- CEMIP (cell migration inducing hyaluronidase 1)
- RPL35A (ribosomal protein L35a)
- ACTN4 (actinin alpha 4)
- PPARG (peroxisome proliferator activated receptor gamma)
- ACTG1 (actin gamma 1)
- ITGB4 (integrin subunit beta 4)
- FERMT1 (FERM domain containing kindlin 1)
- RPLP1 (ribosomal protein lateral stalk subunit P1)
- GPRC5A (G protein-coupled receptor class C group 5 member A)
- EZR (ezrin)
- SERPINE2 (serpin family E member 2)
- FOXP1 (forkhead box P1)
- ATP8A1 (ATPase phospholipid transporting 8A1)
- IER3 (immediate early response 3)
- BACE2 (beta-secretase 2)
- MUC5AC (mucin 5AC, oligomeric mucus/gel-forming)
- ANTXR2 (ANTXR cell adhesion molecule 2)
- RIN2 (Ras and Rab interactor 2)
- ALCAM (activated leukocyte cell adhesion molecule)
- SOX4 (SRY-box transcription factor 4)
- PRSS3 (serine protease 3)
- SH3D19 (SH3 domain containing 19)
- PLCB1 (phospholipase C beta 1)
- ITGA6 (integrin subunit alpha 6)
- GTF2IRD1 (GTF2I repeat domain containing 1)
- RNF217 (ring finger protein 217)
- KLK10 (kallikrein related peptidase 10)
- SCD (stearoyl-CoA desaturase)
- FOXO1 (forkhead box O1)
- RPS24 (ribosomal protein S24)
- BCAT1 (branched chain amino acid transaminase 1)
- RERE (arginine-glutamic acid dipeptide repeats)
- GNAS (GNAS complex locus)
- MAML3 (mastermind like transcriptional coactivator 3)
- TPM4 (tropomyosin 4)
- KLF3 (KLF transcription factor 3)
- CCSER1 (coiled-coil serine rich protein 1)
- AHNAK (AHNAK nucleoprotein)
- MAML2 (mastermind like transcriptional coactivator 2)
- SLC35F3 (solute carrier family 35 member F3)
- EPCAM (epithelial cell adhesion molecule)
- ESYT2 (extended synaptotagmin 2)
- GREB1L (GREB1 like retinoic acid receptor coactivator)
- CCND1 (cyclin D1)
- ABHD2 (abhydrolase domain containing 2, acylglycerol lipase)
- ZMYND8 (zinc finger MYND-type containing 8)
- ZC3HAV1 (zinc finger CCCH-type containing, antiviral 1)
- ARID5B (AT-rich interaction domain 5B)
- CFTR (CF transmembrane conductance regulator)
- MUC17 (mucin 17, cell surface associated)
- ZNF33A (zinc finger protein 33A)
- NDRG1 (N-myc downstream regulated 1)
- KPNB1 (karyopherin subunit beta 1)
- RPL34 (ribosomal protein L34)
- LAMB3 (laminin subunit beta 3)
- RNF43 (ring finger protein 43)
- TFF3 (trefoil factor 3)
- KRT18 (keratin 18)
- BTG1 (BTG anti-proliferation factor 1)
- CALB1 (calbindin 1)
- PLAUR (plasminogen activator, urokinase receptor)
- SYNE2 (spectrin repeat containing nuclear envelope protein 2)
- FHL2 (four and a half LIM domains 2)
- IMMP2L (inner mitochondrial membrane peptidase subunit 2)
- KIAA1217 (KIAA1217)
- RPL31 (ribosomal protein L31)
- SERPINB1 (serpin family B member 1)
- FNBP1L (formin binding protein 1 like)
- DDX17 (DEAD-box helicase 17)
- GNB1 (G protein subunit beta 1)
- TMEM45B (transmembrane protein 45B)
- DIAPH2 (diaphanous related formin 2)
- SREBF2 (sterol regulatory element binding transcription factor 2)
- VCL (vinculin)
- BCL2L1 (BCL2 like 1)
- MYO1D (myosin ID)
- MECOM (MDS1 and EVI1 complex locus)
- RHPN2 (rhophilin Rho GTPase binding protein 2)
- AGAP1 (ArfGAP with GTPase domain, ankyrin repeat and PH domain 1)
- FOXP2 (forkhead box P2)
- RAD51B (RAD51 paralog B)
- AGR2 (anterior gradient 2, protein disulphide isomerase family member)
- TMCC1 (transmembrane and coiled-coil domain family 1)
- MSI2 (musashi RNA binding protein 2)
- GRIN2B (glutamate ionotropic receptor NMDA type subunit 2B)

Gene list: MK-3903_LS 180
MK-3903 perturbation in LS 180 cell line (Tahoe Therapeutics)
